Gene list: CPC005 MCF7 6H-cercosporin-10.0
Species: Homo sapiens
Database: Enrichr library LINCS L1000 Chem Pert
Set type: genes differentially expressed after treatment with a drug or compound
Resource: https://clue.io/

Up-regulated or higher (59):
GYG2, AOX1, COPZ2, HNF4G, BTBD7, CHD8, CLDN7, AASS, ATP11A, CACNG4, CCDC59, ADRA2B, FAIM, HADHA, DGCR11, ARHGAP22, LAP3, PPP2R5D, CYLD, TLCD3A, FAM53B, KRT31, HEMK1, TBC1D1, CARMIL1,
PRCP, PROS1, UBQLN2, APBA1, HOMER2, ATP6V1E1, FLT1, CFH, CHRNA2, GABRB3, GULP1, CCDC25, PTK2B, SMNDC1, DPM2, ARHGEF17, CCR9, CLEC16A, CRBN, ADCYAP1, ADRA2A, ARHGAP19, CROCC, CACNG5, GPR107,
REEP5, ESR1, SH3BP5, ARID5B, ACO2, AMDHD2, JPT2, CYB561, C11orf71

Down-regulated or lower (46):
- MEIS3P1 (Meis homeobox 3 pseudogene 1)
- RGS5 (regulator of G protein signaling 5)
- EED (embryonic ectoderm development)
- ACAA1 (acetyl-CoA acyltransferase 1)
- KXD1 (KxDL motif containing 1)
- MAP2K2 (mitogen-activated protein kinase kinase 2)
- NBR1 (NBR1 autophagy cargo receptor)
- SOX11 (SRY-box transcription factor 11)
- SLC22A1 (solute carrier family 22 member 1)
- SLC30A10 (solute carrier family 30 member 10)
- PODXL (podocalyxin like)
- MNAT1 (MNAT1 component of CDK activating kinase)
- APRT (adenine phosphoribosyltransferase)
- SSTR3 (somatostatin receptor 3)
- NCR3 (natural cytotoxicity triggering receptor 3)
- RREB1 (ras responsive element binding protein 1)
- SLC3A2 (solute carrier family 3 member 2)
- CNOT6 (CCR4-NOT transcription complex subunit 6)
- CFLAR (CASP8 and FADD like apoptosis regulator)
- SRGN (serglycin)
- WASHC3 (WASH complex subunit 3)
- RFC2 (replication factor C subunit 2)
- SIKE1 (suppressor of IKBKE 1)
- ATP2C1 (ATPase secretory pathway Ca2+ transporting 1)
- ERC2 (ELKS/RAB6-interacting/CAST family member 2)
- CALD1 (caldesmon 1)
- DOCK6 (dedicator of cytokinesis 6)
- RFPL2 (ret finger protein like 2)
- SPINK2 (serine peptidase inhibitor Kazal type 2)
- SPN (sialophorin)
- ATG9A (autophagy related 9A)
- MTMR7 (myotubularin related protein 7)
- PLXNA1 (plexin A1)
- PIGF (phosphatidylinositol glycan anchor biosynthesis class F)
- EDA2R (ectodysplasin A2 receptor)
- SNAPC3 (small nuclear RNA activating complex polypeptide 3)
- SPPL2B (signal peptide peptidase like 2B)
- NOSIP (nitric oxide synthase interacting protein)
- RPL18 (ribosomal protein L18)
- SQLE (squalene epoxidase)
- LYRM1 (LYR motif containing 1)
- SRC (SRC proto-oncogene, non-receptor tyrosine kinase)
- PPP1R14B (protein phosphatase 1 regulatory inhibitor subunit 14B)
- ATP2B2 (ATPase plasma membrane Ca2+ transporting 2)
- PLS3 (plastin 3)
- PLXDC1 (plexin domain containing 1)
